Organism: Mus musculus
Source: Enrichr library Drug Perturbations from GEO 2014
Set type: genes differentially expressed after treatment with a drug or compound
Resource: http://www.ncbi.nlm.nih.gov/geo/

Up-regulated or higher (101):
Abhd16a, Actb, Agt, Ahnak, Akr1a1, Aldh2, Anxa8, Aoc3, Apoc1, B2m, Bgn, Bsg, C3, C4a, Calm2, Capns1, Cav1, Cbfb, Cd63, Ces1d, Col6a1, Cox7c, Cp, Cst3, Ctsb,
Ctsl, Echs1, Eif4a2, Elovl5, Enpp2, Ero1a, Fasn, Fbln2, Flii, Fth1, Fzd4, Gapdh, Gm15772, Gnai2, Gnas, Gpam, Grina, Gsn, Gstm1, H2-K2, H2af-ps2, H3c14, Haus8, Hp, Hsp90ab1,
Igf1, Itih4, Mpp1, Krtcap2, Lamp1, LOC434624, Lpl, Ly6a, Ly6c2, Ly6e, Mknk2, Msrb1, Mxd4, Ndufa7, Nfix, Nipsnap2, Npc2, Orm2, Pabpc1, Pcdhga12, Pnp, Pparg, Psmd1, Rac1, Ralgds,
Retn, Rn18s, Rpl34, Rplp0, Rps16-ps2, Rps23, Rps24, Rps26, Rps28, S100a6, Scd2, Selenbp2, Shisa5, Sparc, Sparcl1, Srebf1, Syap1, Thrsp, Tpp1, Tpt1, Tspo, Tyms-ps, Ubb, Ubc, Ugt1a1,
Ybx1

Down-regulated or lower (77):
Gtf2f1, Prnp, Etfb, Gpd1, Gm10221, Cavin1, Ran, Mgst3, Rpl41, Cyc1, Hadhb, Sorbs1, Ndufs2, Ndufa5, Uqcrb, Aldoa, Acaa1b, Pdk4, Uqcrq, Pcx, Angptl4, Hspe1, Atp5c1-ps, Suclg1, Bc1,
Pgm2, Ndufs6, Hsd17b12, Ndufa3, Rps28, Ctrl, Dnaaf10, Ndufb2, Acaa2, Ndufab1, Arxes2, Uqcrc1, Acsl1, Uqcrc2, Hspd1, Mtmr11, Rpl27a, Plin2, Rpl19, Cycs, Sod1, Eno1b, Pck1, Ndufb10, Uqcrh,
Hspa9, Atp5po, Gm14539, Chchd10, Gm4354, Jund, Uqcr11, Adig, Ndufb5, Atp5f1a, Fdps, Cox6a1, Ndufb7, Aco2, Tpi1, Ctsd, Gapdh, Cpt2, Gpi1, Dbi, Mdh2, Anxa2, Pgam1, Ldha, Decr1,
Fah, Retsat

Gene set: pioglitazone mus musculus gpl81 gse1458 chdir
Study: GSE1458
